# CPC004 VCAP 24H-liothyronine-10.0

Organism: Homo sapiens
Source: Enrichr library LINCS L1000 Chem Pert
Set type: genes differentially expressed after treatment with a drug or compound
Resource: https://clue.io/

Up-regulated or higher (8):
- AOX1 (aldehyde oxidase 1)
- BHLHE40 (basic helix-loop-helix family member e40)
- CACNA1G (calcium voltage-gated channel subunit alpha1 G)
- CACNA1H (calcium voltage-gated channel subunit alpha1 H)
- CRELD2 (CRELD disulfide isomerase 2)
- HCG4B (HLA complex group 4B)
- IQGAP1 (IQ motif containing GTPase activating protein 1)
- LDLRAP1 (low density lipoprotein receptor adaptor protein 1)

Down-regulated or lower (4):
- ACTL8 (actin like 8)
- PRAF2 (PRA1 domain family member 2)
- ALDH4A1 (aldehyde dehydrogenase 4 family member A1)
- ALDH6A1 (aldehyde dehydrogenase 6 family member A1)
